AFMID
Homo sapiens, Harmonizome dataset CM4AI KOLF21J CRISPRi Gene Perturbation Atlas

arylformamidase.  (NCBI Entrez Gene Database, 125061)

Set type: gene perturbation
Association: gene-gene perturbation associations by differential expression of gene A following perturbation of gene B
Measurement: gene expression by RNA-seq

Increased expression (247):
SVEP1, SLC5A8, ADCK5, CABP4, BTC, PGAM2, PCDHB1, HES7, HORMAD2, PNMA5, TBX18, FGF23, IL11RA, CD274, PRB3, PCDHA7, PCDHA6, FOXD1, IL12RB1, USH1G, P2RY2, HLX, FAM187B, ABCC9, LIX1L,
APLN, CCDC62, BFSP2, DIO1, SULT6B1, MRC1, CPLX3, TMC3, KISS1R, OVCH1, PODNL1, RTP1, LRRIQ4, ADAT3, OCSTAMP, SLC22A13, ADH1B, TNFSF10, LYNX1, UNC45B, OTUD6A, F7, SNPH, TNS4, PARP10,
PANO1, TLE2, SPATA31H1, NECTIN4, GNGT2, DDC, RAG1, ST6GALNAC1, RAX2, HBG2, PNLIPRP3, SPI1, ELOVL3, PNMA8B, ACP3, H3C1, THSD8, GREP1, SHISAL2A, IQCN, MAJIN, ITPRID1, TEKTIP1, SLC49A3, CLXN,
VEGFD, STX11, SPRR2F, ACSL5, TMEM179, ARMS2, FAM186A, PRR12, PRRT1, SCRT1, CXCL14, THPO, CCR6, LCAT, ATP2B3, MS4A13, RGS22, PIRT, BDKRB2, DLK2, IL16, ASIC4, WNT9B, GPR83, OOSP2,
GTSF1, PLB1, TRIM60, SGCA, ALOX15B, S100A16, BTNL2, C11orf91, CLRN1, DUOX2, RNASE11, SLC6A12, TMED6, CPA2, ALDH3B1, LYG1, TCEANC, GRIN1, PTGDS, AZIN2, PDCD1, CASS4, FNDC9, SEMG1, ARHGAP20,
SYPL2, SHOX2, CT55, EMP1, CCER2, TTC9B, CDH17, HSD11B1, CSDC2, MYLK2, LGALS14, FAIM2, KCNA7, HPGDS, MGP, ADAM12, B4GALNT1, AGAP2, LSMEM1, C2CD4D, LMOD3, ALOXE3, C20orf144, SEZ6L, CHIT1,
PTPN22, ITGA10, KCNV1, ITGB3, CNR2, STMND1, IL32, CELF3, NFE2, LOXL4, FGF18, KIF19, KCNJ11, GCM1, ITPKA, ANGPTL3, THEM5, LPO, PGR, ZNF648, NNMT, NKPD1, TMEM156, PSORS1C2, MEIG1,
EPO, FAM25G, R3HDML, NUTM2B, NUTM2G, FAM161B, TMEM94, AP4B1, ZNF619, NUP62CL, TTC12, MORC3, NEK2, RNF144B, COLGALT1, IFITM2, PLXNC1, PKHD1, TPRKB, FITM2, EMP2, EIF4A1, MAP3K9, PABPN1, DDX42,
CMC1, AMY2B, KCNE2, PPP1R11, OTUD4, RAD23A, USP39, ARHGAP32, IRS1, ZDHHC16, IFI27, CAMK1G, MICOS10, C3orf49, CCT4, RAB11FIP5, GMFB, PDCD4, KLF7, DENND6B, FAM3B, SAP25, CFAP77, NFX1, BEX4,
CLDND2, MYNN, UBE2D2, YJU2, METTL21A, LRRCC1, MED10, SPEG, AGAP1, H2AX, CARF, CD2AP, GAL, POLR3H, COX8A, NOPCHAP1, ECHDC2, ISCA2, GAPVD1, TRIL, PIERCE1, IPO4

Decreased expression (120):
GPX2, FGFR3, KCNIP3, ZBTB32, PCGF5, ADH6, STAP1, FGF9, RUNDC3B, GLB1L, C22orf23, AGBL4, SP100, C16orf89, ASB18, SGPP2, FKBP2, LEAP2, IFIT1B, SLC22A1, OPLAH, SPDYE16, GDA, CCDC81, SAXO1,
H2BC26, SACK1E, TMEM151A, TMEM102, RSPH10B2, RAD9B, CPN1, NRIP2, SIAH3, ZNF841, LDLRAD2, AMIGO1, EXD1, NAT2, TMEM139, HTR1E, PABPC4L, SCN1B, LYPD3, ENC1, GPC1, CYP39A1, PLD6, PTPN23, DGKI,
USP13, USP54, ZCCHC8, OPTN, ZNF92, SF3B3, ADM5, MOCS1, HERC3, ESYT3, EIF3L, WIPF2, ATG7, ZNF653, PRKAB2, IQUB, RNPEPL1, ANKRD42, LRRC8A, CFAP210, POLR1C, BMP1, SPIB, PCDHB13, SEMA4G,
EHD3, PCNX4, GNG10, DNAI3, NLRC4, ASB6, SEPSECS, ZWILCH, CNBD2, SEL1L3, MYO5B, GREB1L, VAC14, CFAP418, UBXN11, TRAF3, RUSC2, CRTC3, NBDY, INPPL1, CAVIN1, NUAK2, ZNF277, MYO10, RAB33A,
SLC5A10, ALK, PPP1R42, PVALB, SP8, MXRA8, C4orf36, LSM7, PRKACB, TMEM145, TRUB1, RBM28, GNAZ, PET117, DRAM1, TASOR2, NEU1, WDR5, COL5A1, C6orf120
